# HASPIN

Organism: Homo sapiens
Source: Harmonizome dataset CM4AI KOLF21J CRISPRi Gene Perturbation Atlas
Set type: gene perturbation
Association: gene-gene perturbation associations by differential expression of gene A following perturbation of gene B
Measurement: gene expression by RNA-seq

Increased expression (198):
VIT, CHRND, ASB15, MAS1, HMGCS2, GATA2, KL, NTRK2, NRN1, XCR1, AGBL4, IL4, FCN1, ST6GALNAC1, PLPP4, AQP1, PAX5, C3orf85, DLX4, CD28, GYPB, SSMEM1, OLIG1, FABP9, ACR,
GRXCR1, RLBP1, HSD3B2, CRYL1, RAB44, SLFN14, RRAGC, OTUD6A, HORMAD1, GJA3, TMEM176A, PLIN1, FCGR1A, COL20A1, SLC46A2, OR52H1, DDN, SLC5A1, SLC5A9, LRRC52, HLF, EPHX4, COX4I2, TMEM212, OR7C1,
FAM90A11, MPIG6B, PMIS2, WASHC4, ARHGAP45, DEFB108B, CYP21A2, KRT81, FOXN4, H3-4, H2BW1, LY6S, DPEP2NB, PPIAP39, CIMAP1B, LOC124904411, ACP4, DNAAF6, H2AC1, TMPRSS3, ASB9, C10orf53, EXOC3L1, SPDYC, LOC128125816,
SCYL3, TMCO2, ANKHD1, FCGR2B, OLAH, CCR9, XAGE2, FAM228A, GATA1, LRRN4CL, DYNAP, LRRC71, FGFBP2, FMR1NB, SASH3, IL31RA, UBD, CHN1, MORC1, LRRC46, NOG, KCNA6, CTLA4, EBLN1, DEFB107B,
MAGEA11, FEZF2, HSPB7, ADGRF4, CROCC2, RGR, AGR2, PRSS57, TSPAN32, EDN3, TMEM182, ZMIZ2, TAS2R50, KLF2, PTHLH, DMRT3, GPR61, PSG2, CLEC1A, CAPSL, REG1A, PLA2G2E, IL9R, CHRNA1, MUC7,
TDRD10, NPFFR1, SPEM1, POU2AF1, FIBIN, CCDC185, SEC14L3, DDX24, ITGAM, SULT1C3, MRGPRX3, TMEM71, KCNE4, CRH, GNG13, NPIPA3, GALR2, ZAP70, SMCO1, FGF5, KRTAP5-7, CACNG3, ASCL1, IL18BP, STRA8,
BIN2, POSTN, SPAG8, NXF3, TAS2R41, GTF2A2, PODN, ANGPTL3, LYRM7, ERCC6L2, NEU3, PIGG, MAST1, SPOCK3, UQCC2, SMIM10L1, BUB1B, PI4KB, CFB, FFAR4, CTTNBP2NL, PLA2G5, WNT3A, SLC22A23, P4HB,
RAB39A, ANAPC16, PCDH12, BAIAP2L2, RAB10, TPR, SMCHD1, ZNF45, PCDH10, APCDD1, NOS1AP, C21orf91, PLPP2, ATPAF2, DNAAF10, TMEM200B, ITPR2, ZNF880, PARK7, RFX2, HBS1L, ZDHHC19, NDUFB1

Decreased expression (100):
- MAML3 (mastermind like transcriptional coactivator 3)
- ZDHHC11 (zDHHC palmitoyltransferase 11)
- SIAH3 (siah E3 ubiquitin protein ligase family member 3)
- NAT2 (N-acetyltransferase 2)
- SLC39A4 (solute carrier family 39 member 4)
- SH3KBP1 (SH3 domain containing kinase binding protein 1)
- UPK1A (uroplakin 1A)
- PRSS54 (serine protease 54)
- MMP16 (matrix metallopeptidase 16)
- FCER2 (Fc epsilon receptor II)
- SLX1A (structure-specific endonuclease subunit SLX1A)
- MIB1 (MIB E3 ubiquitin protein ligase 1)
- OR14A16 (olfactory receptor family 14 subfamily A member 16)
- SPEGNB (SPEG neighbor)
- NTSR1 (neurotensin receptor 1)
- CHRFAM7A (CHRNA7 (exons 5-10) and FAM7A (exons A-E) fusion)
- POU3F2 (POU class 3 homeobox 2)
- GPRC5A (G protein-coupled receptor class C group 5 member A)
- KCNJ9 (potassium inwardly rectifying channel subfamily J member 9)
- SLC23A3 (solute carrier family 23 member 3)
- FAM24B (family with sequence similarity 24 member B)
- HTR6 (5-hydroxytryptamine receptor 6)
- PCDHGA12 (protocadherin gamma subfamily A, 12)
- ASCL3 (achaete-scute family bHLH transcription factor 3)
- PVRIG (PVR related immunoglobulin domain containing)
- ZSWIM2 (zinc finger SWIM-type containing 2)
- OR8D4 (olfactory receptor family 8 subfamily D member 4)
- FNDC8 (fibronectin type III domain containing 8)
- MR1 (major histocompatibility complex, class I-related)
- AMIGO2 (adhesion molecule with Ig like domain 2)
- TTC16 (tetratricopeptide repeat domain 16)
- ITGAE (integrin subunit alpha E)
- RBM24 (RNA binding motif protein 24)
- MORN5 (MORN repeat containing 5)
- NR5A1 (nuclear receptor subfamily 5 group A member 1)
- SHROOM3 (shroom family member 3)
- SPI1 (Spi-1 proto-oncogene)
- CXCL13 (C-X-C motif chemokine ligand 13)
- ST6GALNAC2 (ST6 N-acetylgalactosaminide alpha-2,6-sialyltransferase 2)
- SHISA8 (shisa family member 8)
- ABHD15 (abhydrolase domain containing 15)
- POU2F3 (POU class 2 homeobox 3)
- TUBA4A (tubulin alpha 4a)
- NPIPB8 (nuclear pore complex interacting protein family member B8)
- AQP8 (aquaporin 8)
- ZNF865 (zinc finger protein 865)
- FOXA2 (forkhead box A2)
- S100A14 (S100 calcium binding protein A14)
- CEP295 (centrosomal protein 295)
- USP6 (ubiquitin specific peptidase 6)
- MCUR1 (mitochondrial calcium uniporter regulator 1)
- FAM50B (family with sequence similarity 50 member B)
- NAP1L2 (nucleosome assembly protein 1 like 2)
- MAGI2 (membrane associated guanylate kinase, WW and PDZ domain containing 2)
- NCOA3 (nuclear receptor coactivator 3)
- MYOCD (myocardin)
- ZSCAN30 (zinc finger and SCAN domain containing 30)
- IFT46 (intraflagellar transport 46)
- ADGRL2 (adhesion G protein-coupled receptor L2)
- SLC22A13 (solute carrier family 22 member 13)
- ATP5MF (ATP synthase membrane subunit f)
- UNC5C (unc-5 netrin receptor C)
- CYS1 (cystin 1)
- EID2B (EP300 interacting inhibitor of differentiation 2B)
- EFEMP1 (EGF-like fibulin extracellular matrix protein 1)
- PCDHGA8 (protocadherin gamma subfamily A, 8)
- FBP2 (fructose-bisphosphatase 2)
- ASB18 (ankyrin repeat and SOCS box containing 18)
- PNMA3 (PNMA family member 3)
- ZFP3 (ZFP3 zinc finger protein)
- DNAH6 (dynein axonemal heavy chain 6)
- RIMS1 (regulating synaptic membrane exocytosis 1)
- PPP1R17 (protein phosphatase 1 regulatory subunit 17)
- IRF2BP2 (interferon regulatory factor 2 binding protein 2)
- SPDL1 (spindle apparatus coiled-coil protein 1)
- NT5C2 (5'-nucleotidase, cytosolic II)
- SUSD6 (sushi domain containing 6)
- OLFM1 (olfactomedin 1)
- PARP8 (poly(ADP-ribose) polymerase family member 8)
- YWHAG (tyrosine 3-monooxygenase/tryptophan 5-monooxygenase activation protein gamma)
- DNA2 (DNA replication helicase/nuclease 2)
- ZNF506 (zinc finger protein 506)
- SPIRE2 (spire type actin nucleation factor 2)
- AFDN (afadin, adherens junction formation factor)
- POM121C (POM121 transmembrane nucleoporin C)
- CPOX (coproporphyrinogen oxidase)
- SIM2 (SIM bHLH transcription factor 2)
- SDHAF1 (succinate dehydrogenase complex assembly factor 1)
- ADRA2A (adrenoceptor alpha 2A)
- GGN (gametogenetin)
- CABCOCO1 (ciliary associated calcium binding coiled-coil 1)
- CATSPER3 (cation channel sperm associated 3)
- PLPPR1 (phospholipid phosphatase related 1)
- ZMYM2 (zinc finger MYM-type containing 2)
- ATG16L2 (autophagy related 16 like 2)
- TOX (thymocyte selection associated high mobility group box)
- MAP2K5-DT (MAP2K5 divergent transcript)
- SFT2D2 (SFT2 domain containing 2)
- GRWD1 (glutamate rich WD repeat containing 1)
- SGSH (N-sulfoglucosamine sulfohydrolase)
